Organism: Homo sapiens
Source: Enrichr library LINCS L1000 Chem Pert
Set type: genes differentially expressed after treatment with a drug or compound
Resource: https://clue.io/

Up-regulated or higher (168):
ABHD14A, ABHD4, ADO, ALDH1A3, ALDH5A1, ALDH6A1, AMOTL2, AMPH, AOX1, APOBEC3G, APOE, ATP6V0E2, BHLHE41, C3orf52, CCDC6, CCN1, CCR1, CD320, CD52, CDK5R1, CDKN1A, CGRRF1, CLCN4, COL11A1, CPVL,
CRTAP, CST3, CTSD, CUTA, CXCL13, CXCL9, CYP27B1, DDOST, DNTTIP2, DRAP1, DUSP14, DYRK2, E2F2, EEF1A2, EGR1, EGR2, EIF3I, EMP1, ESR1, F8, FBP1, FCER1G, FCGR1BP, FMO2, FOLR1,
FOSB, FOSL1, GAA, GAD1, GADD45A, GBP1, GCLC, GLUL, GM2A, GNAL, GNS, GPNMB, GRN, GUSB, HBEGF, HLA-DPA1, HLA-DQA1, HLA-E, HMOX1, HNRNPL, HOMER1, HSP90B1, IDS, IER3, IFI30,
IGFBP2, IL2RB, IL6ST, INPP1, IRX5, ITGAM, ITPR1, KCND3, KDM4B, LGALS2, LOX, LRP10, LRPAP1, MACROH2A1, MAFB, MAN2B1, MAN2B2, MAOA, MDM2, MED13L, MEG3, MEIS2, METRN, MINDY1, MME,
MMP12, MT1E, NDUFA1, NUPR1, OGFOD3, P4HTM, PAK6, PBX3, PDK4, PDLIM5, PDZK1, PEG3, PER2, PHLDA1, PHLDA2, PIGT, PIR, PLA2G15, POLR2L, POMGNT1, PROCR, PROS1, PTN, RAC2, RALGDS,
RCAN1, RPL36, RTN1, RUFY3, RUNX1T1, SCARB1, SCD5, SCPEP1, SERPINA1, SERPINE1, SESN1, SFRP1, SFRP4, SH3BGRL3, SLC12A8, SLC67A1, SOX9, SPRY2, SSPN, STC1, STC2, TENT5A, TFF1, TFF3, TIAM1,
TM2D1, TMED3, TMSB15A, TPP1, TTC3, TUSC3, TWIST1, TYROBP, VARS1, VDAC1, WEE1, ZBTB43, ZFPM2, ZMAT3, ZNF136, ZNF264, ZNF430, ZNF91

Down-regulated or lower (133):
- ADAR (adenosine deaminase RNA specific)
- ADGRG2 (adhesion G protein-coupled receptor G2)
- ADGRG6 (adhesion G protein-coupled receptor G6)
- AFP (alpha fetoprotein)
- AGFG1 (ArfGAP with FG repeats 1)
- AHNAK2 (AHNAK nucleoprotein 2)
- AKR1C1 (aldo-keto reductase family 1 member C1)
- AKR1C2 (aldo-keto reductase family 1 member C2)
- ALCAM (activated leukocyte cell adhesion molecule)
- APOD (apolipoprotein D)
- ASS1 (argininosuccinate synthase 1)
- ATP1B1 (ATPase Na+/K+ transporting subunit beta 1)
- AURKB (aurora kinase B)
- CALML5 (calmodulin like 5)
- CASP7 (caspase 7)
- CCL20 (C-C motif chemokine ligand 20)
- CCNA2 (cyclin A2)
- CCNB2 (cyclin B2)
- CD24 (CD24 molecule)
- CD2AP (CD2 associated protein)
- CDC123 (cell division cycle 123)
- CDC25B (cell division cycle 25B)
- CEACAM5 (CEA cell adhesion molecule 5)
- CEBPA (CCAAT enhancer binding protein alpha)
- CHEK2 (checkpoint kinase 2)
- CMAHP (cytidine monophospho-N-acetylneuraminic acid hydroxylase, pseudogene)
- CNOT7 (CCR4-NOT transcription complex subunit 7)
- COL1A2 (collagen type I alpha 2 chain)
- COL9A3 (collagen type IX alpha 3 chain)
- CPA3 (carboxypeptidase A3)
- CXCL5 (C-X-C motif chemokine ligand 5)
- CYB5R2 (cytochrome b5 reductase 2)
- CYP3A5 (cytochrome P450 family 3 subfamily A member 5)
- DCK (deoxycytidine kinase)
- DLK1 (delta like non-canonical Notch ligand 1)
- DNAJA1 (DnaJ heat shock protein family (Hsp40) member A1)
- DNAJB1 (DnaJ heat shock protein family (Hsp40) member B1)
- DPYSL2 (dihydropyrimidinase like 2)
- ERBB2 (erb-b2 receptor tyrosine kinase 2)
- FABP7 (fatty acid binding protein 7)
- FCGBP (Fc gamma binding protein)
- FERMT1 (FERM domain containing kindlin 1)
- FGB (fibrinogen beta chain)
- FSTL1 (follistatin like 1)
- GINS1 (GINS complex subunit 1)
- GLRX (glutaredoxin)
- HAL (histidine ammonia-lyase)
- HELLS (helicase, lymphoid specific)
- HMGCS1 (3-hydroxy-3-methylglutaryl-CoA synthase 1)
- HPGD (15-hydroxyprostaglandin dehydrogenase)
- HSPA8 (heat shock protein family A (Hsp70) member 8)
- ICAM2 (intercellular adhesion molecule 2)
- IDI1 (isopentenyl-diphosphate delta isomerase 1)
- IGFBP4 (insulin like growth factor binding protein 4)
- IGHM (immunoglobulin heavy constant mu)
- IGL (immunoglobulin lambda locus)
- IL1R1 (interleukin 1 receptor type 1)
- IL1R2 (interleukin 1 receptor type 2)
- JCHAIN (joining chain of multimeric IgA and IgM)
- KHDRBS3 (KH RNA binding domain containing, signal transduction associated 3)
- KRT1 (keratin 1)
- LBR (lamin B receptor)
- LIMS1 (LIM zinc finger domain containing 1)
- LTF (lactotransferrin)
- MAL (mal, T cell differentiation protein (MAL blood group))
- MAN1A1 (mannosidase alpha class 1A member 1)
- MAP4K4 (mitogen-activated protein kinase kinase kinase kinase 4)
- MCM3 (minichromosome maintenance complex component 3)
- ME2 (malic enzyme 2)
- MEGF9 (multiple EGF like domains 9)
- MGLL (monoglyceride lipase)
- MTUS1 (microtubule associated scaffold protein 1)
- NARF (nuclear prelamin A recognition factor)
- NMI (N-myc and STAT interactor)
- NREP (neuronal regeneration related protein)
- NUP88 (nucleoporin 88)
- PADI2 (peptidyl arginine deiminase 2)
- PAPSS2 (3'-phosphoadenosine 5'-phosphosulfate synthase 2)
- PCM1 (pericentriolar material 1)
- PDCD10 (programmed cell death 10)
- PID1 (phosphotyrosine interaction domain containing 1)
- PLK1 (polo like kinase 1)
- PLPP3 (phospholipid phosphatase 3)
- PNP (purine nucleoside phosphorylase)
- POLE2 (DNA polymerase epsilon 2, accessory subunit)
- PPP2R3C (protein phosphatase 2 regulatory subunit B''gamma)
- PROM1 (prominin 1)
- PSMG1 (proteasome assembly chaperone 1)
- PTPN12 (protein tyrosine phosphatase non-receptor type 12)
- RAPGEF2 (Rap guanine nucleotide exchange factor 2)
- RASSF2 (Ras association domain family member 2)
- RBPMS (RNA binding protein, mRNA processing factor)
- RDX (radixin)
- RFC3 (replication factor C subunit 3)
- RFTN1 (raftlin, lipid raft linker 1)
- RGS13 (regulator of G protein signaling 13)
- S100A7 (S100 calcium binding protein A7)
- S100P (S100 calcium binding protein P)
- SACM1L (SAC1 like phosphatidylinositide phosphatase)
- SCEL (sciellin)
- SCRG1 (stimulator of chondrogenesis 1)
- SEPHS1 (selenophosphate synthetase 1)
- SLC2A10 (solute carrier family 2 member 10)
- SMAD1 (SMAD family member 1)
- SNRPB (small nuclear ribonucleoprotein polypeptides B and B1)
- SORL1 (sortilin related receptor 1)
- SOSTDC1 (sclerostin domain containing 1)
- SPTAN1 (spectrin alpha, non-erythrocytic 1)
- SPTBN1 (spectrin beta, non-erythrocytic 1)
- SPTSSA (serine palmitoyltransferase small subunit A)
- ST6GAL1 (ST6 beta-galactoside alpha-2,6-sialyltransferase 1)
- TACC2 (transforming acidic coiled-coil containing protein 2)
- TCF7L2 (transcription factor 7 like 2)
- TF (transferrin)
- TGFBR2 (transforming growth factor beta receptor 2)
- TIA1 (TIA1 cytotoxic granule associated RNA binding protein)
- TLE1 (TLE family member 1, transcriptional corepressor)
- TMEM100 (transmembrane protein 100)
- TNS3 (tensin 3)
- TSPAN13 (tetraspanin 13)
- TUBA1A (tubulin alpha 1a)
- TUBB2A (tubulin beta 2A class IIa)
- TUBB3 (tubulin beta 3 class III)
- TUBB4B (tubulin beta 4B class IVb)
- TXLNA (taxilin alpha)
- TYRP1 (tyrosinase related protein 1)
- UBAP2 (ubiquitin associated protein 2)
- UBE3C (ubiquitin protein ligase E3C)
- UGT2B17 (UDP glucuronosyltransferase family 2 member B17)
- USP6NL (USP6 N-terminal like)
- VRK1 (VRK serine/threonine kinase 1)
- XPO1 (exportin 1)
- ZMYM2 (zinc finger MYM-type containing 2)

Set: LJP009 HEPG2 24H-CGP-60474-0.04
